Organism: Homo sapiens
Source: Harmonizome dataset Tahoe Therapeutics Tahoe 100M Perturbation Atlas
Set type: drug perturbation
Association: gene-drug perturbation associations by differential expression of gene following drug perturbation
Measurement: gene expression by RNA-seq

Increased expression (100):
HSP90AA1, PKM, ENO1, HSP90AB1, HDAC9, RPS8, RPS12, NAP1L1, EEF2, RACK1, DUSP4, RPS3, RPL12, RPL7, ZNF608, MINDY2, SYNE2, RPLP0, RPL17-C18orf32, RPL26, LDHA, NFAT5, RPS2, NPM1, RPL13A,
ARL6IP1, SET, RPS17, GALNT5, CALM1, TUBA1B, RPL18, AHCYL2, ZEB1, PTPN11, TRIOBP, MKI67, RPS7, ARIH1, TUBB4B, ARHGAP5, TGFBR3, SRRM2, PDCD6IP, SRGAP1, PLK2, CREB5, SOX9, ANXA1, CAP1,
MATR3, HSPA8, PPP1R15A, TPI1, BNIP3, UBE3A, UBR3, BZW1, SNRPB, GPHN, JUN, RAB27B, KLF6, MACROD2, SERINC1, TFAP2A, KLF2, TBC1D5, ITSN2, EIF2S2, HSPD1, RPS4Y1, CSDE1, DDIT3, RPL39,
PDLIM5, RFX3, IGF2R, HNRNPU, RPS27, BCKDHB, RBBP8, NFE2L2, PPP2CB, CCT4, SMC4, LRRC7, SPRY2, IWS1, PARD3B, MYC, SPRY1, ID3, PUS7, SPTBN1, ARID1A, RPL4, CEP350, SCFD1, NQO1

Decreased expression (100):
- GAPDH (glyceraldehyde-3-phosphate dehydrogenase)
- PTMA (prothymosin alpha)
- RBMS3 (RNA binding motif single stranded interacting protein 3)
- HSP90B1 (heat shock protein 90 beta family member 1)
- RPL35A (ribosomal protein L35a)
- VCL (vinculin)
- RBM39 (RNA binding motif protein 39)
- ACTG1 (actin gamma 1)
- BMP10 (bone morphogenetic protein 10)
- FOXP1 (forkhead box P1)
- CPED1 (cadherin like and PC-esterase domain containing 1)
- HSPA5 (heat shock protein family A (Hsp70) member 5)
- ERO1A (endoplasmic reticulum oxidoreductase 1 alpha)
- ZMYND8 (zinc finger MYND-type containing 8)
- SLC38A2 (solute carrier family 38 member 2)
- EVI5 (ecotropic viral integration site 5)
- RPS19 (ribosomal protein S19)
- NBEA (neurobeachin)
- P4HB (prolyl 4-hydroxylase subunit beta)
- RBPJ (recombination signal binding protein for immunoglobulin kappa J region)
- ENOX1 (ecto-NOX disulfide-thiol exchanger 1)
- FNDC3B (fibronectin type III domain containing 3B)
- NFIA (nuclear factor I A)
- POTEF (POTE ankyrin domain family member F)
- RPS23 (ribosomal protein S23)
- DLG1 (discs large MAGUK scaffold protein 1)
- DPYD (dihydropyrimidine dehydrogenase)
- PFN1 (profilin 1)
- ADNP (activity dependent neuroprotector homeobox)
- ZBTB20 (zinc finger and BTB domain containing 20)
- TMSB10 (thymosin beta 10)
- ZCCHC7 (zinc finger CCHC-type containing 7)
- N4BP2L2 (NEDD4 binding protein 2 like 2)
- SHC1 (SHC adaptor protein 1)
- WSB1 (WD repeat and SOCS box containing 1)
- TNRC6B (trinucleotide repeat containing adaptor 6B)
- TMSB4X (thymosin beta 4 X-linked)
- SOX6 (SRY-box transcription factor 6)
- ARF4 (ARF GTPase 4)
- RPS29 (ribosomal protein S29)
- EGFR (epidermal growth factor receptor)
- SCD (stearoyl-CoA desaturase)
- TJP1 (tight junction protein 1)
- HLA-B (major histocompatibility complex, class I, B)
- NEBL (nebulette)
- FLNB (filamin B)
- MTHFD1L (methylenetetrahydrofolate dehydrogenase (NADP+ dependent) 1 like)
- RPL34 (ribosomal protein L34)
- PABPC1 (poly(A) binding protein cytoplasmic 1)
- AHNAK (AHNAK nucleoprotein)
- EXT1 (exostosin glycosyltransferase 1)
- PARD3 (par-3 family cell polarity regulator)
- GNAS (GNAS complex locus)
- VIM (vimentin)
- PATJ (PATJ crumbs cell polarity complex component)
- EIF4A2 (eukaryotic translation initiation factor 4A2)
- MAP3K2 (mitogen-activated protein kinase kinase kinase 2)
- TBC1D22A (TBC1 domain family member 22A)
- FBXO11 (F-box protein 11)
- IGF1R (insulin like growth factor 1 receptor)
- CAMTA1 (calmodulin binding transcription activator 1)
- S100A10 (S100 calcium binding protein A10)
- LMAN1 (lectin, mannose binding 1)
- UBC (ubiquitin C)
- BTBD9 (BTB domain containing 9)
- QKI (QKI, KH domain containing RNA binding)
- UBR5 (ubiquitin protein ligase E3 component n-recognin 5)
- BIRC6 (baculoviral IAP repeat containing 6)
- HEG1 (heart development protein with EGF like domains 1)
- TFG (trafficking from ER to golgi regulator)
- TRA2A (transformer 2 alpha homolog)
- CNNM2 (cyclin and CBS domain divalent metal cation transport mediator 2)
- FUS (FUS DNA/RNA binding protein)
- KDM3A (lysine demethylase 3A)
- P4HA1 (prolyl 4-hydroxylase subunit alpha 1)
- AP2B1 (adaptor related protein complex 2 subunit beta 1)
- RICTOR (RPTOR independent companion of MTOR complex 2)
- IMMP2L (inner mitochondrial membrane peptidase subunit 2)
- MAP1LC3B (microtubule associated protein 1 light chain 3 beta)
- CALM2 (calmodulin 2)
- MLLT10 (MLLT10 histone lysine methyltransferase DOT1L cofactor)
- AP3B1 (adaptor related protein complex 3 subunit beta 1)
- NF1 (neurofibromin 1)
- EFNA5 (ephrin A5)
- TBL1XR1 (TBL1X/Y related 1)
- CITED2 (Cbp/p300 interacting transactivator with ED-rich tail 2)
- LCORL (ligand dependent nuclear receptor corepressor like)
- NBAS (NBAS subunit of NRZ tethering complex)
- EIF1 (eukaryotic translation initiation factor 1)
- DDX17 (DEAD-box helicase 17)
- DOCK1 (dedicator of cytokinesis 1)
- EXOC6B (exocyst complex component 6B)
- OGA (O-GlcNAcase)
- PCBP2 (poly(rC) binding protein 2)
- WAC (WW domain containing adaptor with coiled-coil)
- FOXJ3 (forkhead box J3)
- TOP2B (DNA topoisomerase II beta)
- TMEM158 (transmembrane protein 158)
- NAMPT (nicotinamide phosphoribosyltransferase)
- ARID1B (AT-rich interaction domain 1B)

Set: Everolimus_SNU-1
Everolimus perturbation in SNU-1 cell line (Tahoe Therapeutics)
